# LJP006 HEPG2 24H-PF-562271-10

Organism: Homo sapiens
Source: Enrichr library LINCS L1000 Chem Pert
Set type: genes differentially expressed after treatment with a drug or compound
Resource: https://clue.io/

Up-regulated or higher (213):
PPT1, IGFBP7, PDGFRA, MAOA, CCR1, POLR1D, CST3, AKAP8, PSTPIP2, RPS21, UFM1, OLFM4, RNF11, SCGB2A2, GNS, NPIPB3, DUSP14, DEFA4, YTHDF1, VAT1, MT1E, DNAJC6, HLA-DQA1, CD14, FUCA1,
ACBD3, CPM, PER3, CTSL, SRSF11, GTF2B, SAMD4A, PROS1, MACROH2A1, ZNF91, PJA2, APLP2, CCL18, PPM1D, ALDH5A1, SERPINA1, SESN1, CYBB, CXCL10, CFD, VWA5A, HMGN5, MT1G, KDM6A, MT1X,
SPARCL1, VEGFD, CXCL13, ITGAV, XIST, HBEGF, NTRK2, JMJD1C, TUSC3, MKRN1, PER2, EMC3, DR1, PBX3, PTP4A2, COLEC12, ZNF331, ZNF264, MAF, CLEC11A, FOLR1, ATF3, H1-2, GOLGA8H, ZNF451,
ME1, GNAL, CASK, WIF1, HLA-C, FOXJ3, MAFB, PIR, PTN, CDKN1A, STX12, TXNRD1, PRSS21, RIOK3, CDC42, PRNP, RNASE1, LGMN, TENT5A, DSE, SHTN1, THBD, PDK4, MGST3, KRT6B,
SPAG9, ELANE, ATP5MJ, SNHG32, MT1F, NR1D2, H2BC12, PFDN5, APOE, TFF1, LONP2, TSPAN31, RLF, CDC50B, MDM2, TSPAN7, BIRC2, BHLHE41, COXFA4, MAN2B1, OPHN1, CXCL8, MS4A4A, APLP1, DST,
IFITM1, KHDC4, ATP5MF, HBB, ASCC3, TPD52, CTSS, SELENOP, BBX, IFT25, MXRA7, TNFAIP3, CXCL11, GABRP, BLVRB, TMEM59, MFSD1, GPNMB, GADD45A, HSP90B1, SMAD3, LYZ, CLEC2B, INPP1, CSTA,
SCD5, CCL8, ZBTB43, MLF1, PCDH9, ALDH6A1, CTSB, PSAP, SCNN1A, ACKR3, ENPP2, FASTKD5, IDS, TUFT1, COQ10B, LUC7L3, RPL39L, EEF1A2, MME, PELI2, RSL1D1, RALGDS, RND3, GOLGA4, MYO6,
SDC2, TYROBP, DNTTIP2, TWIST1, FCER1G, BLCAP, GABARAPL1, SNX10, CDKN2C, CDC42BPA, UQCRQ, TIMM22, ARPP19, CCDC92, NPEPPS, FABP4, SNAI2, TRPS1, TMBIM6, ARHGAP6, MT1H, APPBP2, TXNIP, ZBTB10, GSN,
SERTAD2, NBEA, CD163, VSIG4, SLC25A36, SCPEP1, CXCL9, RALA, HMOX1, MIR22HG, VAMP8, RAB11FIP1, CGRRF1

Down-regulated or lower (107):
ADGRG2, AKR1C1, AKR1C2, ALDH2, ALDH3B2, ASS1, ATP1B1, AURKA, CA12, CCN3, CCNA2, CCNB2, CCND1, CD200, CD79A, CDC123, CDC20, CDC25B, CDC6, CDK19, CEBPA, CEMIP, CLTA, CMAHP, COL1A2,
COL9A3, CPA3, CYB5R2, DPYSL2, DUSP5, ERBB2, FABP7, FDFT1, FOCAD, GLRX, GNE, H2AX, HMGCS1, HOXC10, HPGD, HSPA8, HSPG2, IDI1, IGFBP4, IGHD, IGHM, IGKV1-5, IGL, IGLJ3, IGLV2-23,
IL1R2, IMPA2, JCHAIN, LMO2, LOC100505650, LTF, MARCKSL1, MCM5, MELK, MET, MGAT2, MRPL12, MRPS12, MSH2, MUC5B, NFE2, NIBAN1, NMI, NUP88, PAX5, PDHX, PIP4K2B, POLE2, POP4, POU2AF1,
PPP2R3C, PRODH, PSMG1, RBPMS, RFTN1, RHOBTB3, S100A7, SERPINE2, SKP2, SLC16A3, SLC26A2, SLC47A1, SMAD1, SORL1, SOX11, SPINK5, SPTAN1, SPTSSA, ST6GAL1, STUB1, TGM2, TM4SF1, TMEM97, TNFRSF1A, TOP2A,
TSPYL5, TUBB3, TUBB4B, UBE2C, UNG, WNT5A, XBP1
